Organism: Homo sapiens
Source: Enrichr library LINCS L1000 Chem Pert
Set type: genes differentially expressed after treatment with a drug or compound
Resource: https://clue.io/

Up-regulated or higher (90):
- AKAP9 (A-kinase anchoring protein 9)
- EP300 (EP300 lysine acetyltransferase)
- NREP (neuronal regeneration related protein)
- GPR22 (G protein-coupled receptor 22)
- AASS (aminoadipate-semialdehyde synthase)
- CLN3 (CLN3 lysosomal/endosomal transmembrane protein, battenin)
- AZGP1P1 (AZGP1 pseudogene 1)
- USP14 (ubiquitin specific peptidase 14)
- B3GALT1 (beta-1,3-galactosyltransferase 1)
- AKAP8L (A-kinase anchoring protein 8 like)
- MBNL2 (muscleblind like splicing regulator 2)
- THRA (thyroid hormone receptor alpha)
- BNC2 (basonuclin zinc finger protein 2)
- HNRNPM (heterogeneous nuclear ribonucleoprotein M)
- IGHM (immunoglobulin heavy constant mu)
- CD81 (CD81 molecule)
- HSP90B1 (heat shock protein 90 beta family member 1)
- ADCY2 (adenylate cyclase 2)
- ADA (adenosine deaminase)
- HSPH1 (heat shock protein family H (Hsp110) member 1)
- FN1 (fibronectin 1)
- RPAP1 (RNA polymerase II associated protein 1)
- TMEM258 (transmembrane protein 258)
- LOXL1 (lysyl oxidase like 1)
- SLC5A6 (solute carrier family 5 member 6)
- XYLB (xylulokinase)
- ASXL2 (ASXL transcriptional regulator 2)
- CAPZA2 (capping actin protein of muscle Z-line subunit alpha 2)
- PHGDH (phosphoglycerate dehydrogenase)
- DICER1 (dicer 1, ribonuclease III)
- HEMK1 (HemK methyltransferase 1, mitochondrial release factors N(5)-glutamine)
- METTL4 (methyltransferase 4, N6-adenosine)
- TNK2 (tyrosine kinase non receptor 2)
- SYNGR3 (synaptogyrin 3)
- DTL (denticleless E3 ubiquitin protein ligase adapter)
- SMC1A (structural maintenance of chromosomes 1A)
- ALMS1 (ALMS1 centrosome and basal body associated protein)
- IDE (insulin degrading enzyme)
- ADAM23 (ADAM metallopeptidase domain 23)
- GFI1 (growth factor independent 1 transcriptional repressor)
- CCR3 (C-C motif chemokine receptor 3)
- ERGIC3 (ERGIC and golgi 3)
- DNAI2 (dynein axonemal intermediate chain 2)
- SMARCD2 (SWI/SNF related BAF chromatin remodeling complex subunit D2)
- KDM4C (lysine demethylase 4C)
- GPHN (gephyrin)
- CDHR1 (cadherin related family member 1)
- NTRK2 (neurotrophic receptor tyrosine kinase 2)
- RBMX (RNA binding motif protein X-linked)
- BSPRY (B-box and SPRY domain containing)
- ZNF586 (zinc finger protein 586)
- SZRD1 (SUZ RNA binding domain containing 1)
- MEAK7 (MTOR associated protein MEAK7)
- CASKIN2 (CASK interacting protein 2)
- DEFB1 (defensin beta 1)
- BTN3A3 (butyrophilin subfamily 3 member A3)
- CENPN (centromere protein N)
- GAS2 (growth arrest specific 2)
- HLF (HLF transcription factor, PAR bZIP family member)
- AMZ2 (archaelysin family metallopeptidase 2)
- ARHGAP25 (Rho GTPase activating protein 25)
- DNASE1L1 (deoxyribonuclease 1 like 1)
- PTK2B (protein tyrosine kinase 2 beta)
- MELK (maternal embryonic leucine zipper kinase)
- ARL4C (ARF like GTPase 4C)
- CTF1 (cardiotrophin 1)
- DERA (deoxyribose-phosphate aldolase)
- AMT (aminomethyltransferase)
- ANKRD12 (ankyrin repeat domain 12)
- GNAS (GNAS complex locus)
- AP1M2 (adaptor related protein complex 1 subunit mu 2)
- ERLIN1 (ER lipid raft associated 1)
- HEBP1 (heme binding protein 1)
- RNF34 (ring finger protein 34)
- CEP97 (centrosomal protein 97)
- CXCL9 (C-X-C motif chemokine ligand 9)
- ATP6V1E1 (ATPase H+ transporting V1 subunit E1)
- GREM2 (gremlin 2, DAN family BMP antagonist)
- UTP25 (UTP25 small subunit processome component)
- HLTF (helicase like transcription factor)
- CCL25 (C-C motif chemokine ligand 25)
- MYLK (myosin light chain kinase)
- AP3B1 (adaptor related protein complex 3 subunit beta 1)
- VAMP2 (vesicle associated membrane protein 2)
- MYO1F (myosin IF)
- AKAP13 (A-kinase anchoring protein 13)
- INVS (inversin)
- MAIP1 (matrix AAA peptidase interacting protein 1)
- ADH5 (alcohol dehydrogenase 5 (class III), chi polypeptide)
- ALDOB (aldolase, fructose-bisphosphate B)

Down-regulated or lower (35):
DYNC1LI2, FAM162A, PSORS1C2, CTTN, MTCL1, ITCH, IGFBP1, CD163, CTSD, CARMIL1, DYNLL1, PIGF, DYRK1B, LOC220594, AFF1, MAB21L1, GNB1L, SHTN1, TM4SF1, CDK10, CTNND1, NRSN2, ARL6IP4, NRTN, KRT16,
OR10J1, IFNA2, LHCGR, CXCR5, CCNC, IL13RA1, CEP290, PPP2R5D, COPS7B, NRIP3

Gene list: CPC008 HEPG2 6H-ncgc00182378-01-10.0
